Organism: Homo sapiens
Source: Enrichr library LINCS L1000 Chem Pert Consensus Sigs
Set type: genes differentially expressed after treatment with a drug or compound
Resource: https://maayanlab.cloud/sigcom-lincs/#/Download

Up-regulated or higher (248):
DAXX, SERPINE2, HERPUD1, TGFBR2, EXOSC4, LRRC31, NT5E, CXCL12, EIF2S3, HNRNPF, TXNIP, SF3A2, CD200, DOK5, ROPN1B, KCNN4, TF, BTG1, CD52, PDE2A, AGA, MYO1E, IL1R1, PPARG, AGTR1,
EPS8, BEX4, GLUD2, SRPX, RSL24D1, HSPA2, HMGCR, NXT2, SSBP2, FSCN1, TOX3, ACE2, PRKCH, VAT1, CST1, MFAP3L, FGFR4, ASXL2, KLHL24, GPRC5B, SORL1, PSIP1, MAGEA3, ST3GAL5, IL6ST,
STEAP1, HSPA8, TM4SF1, BTG3, CRYL1, MID1IP1, COMT, GATM, CAPN3, ELF5, TMEM47, LCK, CAMK2N1, ESRP1, GSN, NPY, TMEM50B, AREG, TCEAL9, AKAP12, EBP, PLCB1, S100P, GRB7, MMD,
BIN1, COL10A1, AK4, PLPP3, LAMA3, HEPH, WNT5A, CARMIL1, FRZB, PDE4DIP, PIR, CKS2, GYPC, CRYM, ADD3, ANXA1, SGCE, HNMT, INSIG1, SERPINB1, IGBP1, RNASE1, DUSP6, ISG20, FAR2,
DOCK4, CEACAM6, AKT3, KDELR3, CAMP, GJB1, PSD3, TNFRSF11B, PHGDH, DIPK1A, MAN1A1, TNFAIP3, HPRT1, PRPS2, ERG, NTRK2, TSPAN8, SKAP2, GREM1, CXADR, MYH11, PFN2, ALCAM, PRG2, DEPTOR,
POU2AF1, SLC1A1, RBM3, ENO2, VCAM1, BAMBI, SLC30A3, AMACR, SST, SLC25A14, ID4, SPINK1, PRKACB, HMGCS2, MLLT11, GPNMB, ABCA8, HMGA1, PLAT, NR1D2, MYO6, MANSC1, PTX3, IGFBP2, PFKL,
PTPRN2, DPEP1, GNG11, DCN, MFHAS1, PTGER2, FGF13, ECM1, SATB2, AKR1C3, SPRY2, DYNC1I1, ADIRF, GOLT1B, PDZRN3, SOSTDC1, NRN1, CCNB2, ARHGEF3, KLF9, DHRS3, MARCKS, PUF60, QPCT, PENK,
EGR3, SPOCK1, SOX9, EMP1, DPYSL2, LYPLA1, GALNT3, MAP7, KRT19, MLF1, ACSL5, TGIF1, DDIT4, HSD17B11, SCG5, IGFBP6, COLEC12, IQCK, ICA1, SAP30, LTF, CEACAM5, ADH5, NRGN, ALDH1A1,
IL7, MAGEA6, SH3BGRL, KRT20, NR3C1, DKK3, PAX5, TCIM, HEY1, MAL, AGR2, GALC, LMBRD1, ADH1B, RAPGEF5, SLC1A4, PLBD1, RRAGD, GULP1, BHLHE41, UXT, BMP6, CYBA, CDC20, TNFAIP6,
PDP1, KLF2, NDRG1, GMDS, NRP1, ITPR3, FOXG1, HBD, GPM6B, DRC9, SRGN, SLC39A4, GRIA2, SMAGP, ATP9A, RAP2A, PDGFRA, UGT2B28, CDC45, MT1F, EPCAM, LEF1, SRC

Down-regulated or lower (246):
NQO2, FLG, ADGRE1, HSPA4L, GABRE, NLRP2, MATN2, TAGLN, RET, IGFBP3, TIMM22, FAT2, UCP2, DYNC1LI2, IL17B, FYB1, BCHE, CALCA, KRT1, PDZK1IP1, PTPRC, ID1, VCL, RBM4, GPR87,
POLR3G, IL27RA, CALCB, TEAD4, MYH10, WT1, ANKRD11, COL4A2, TRIP6, ZNF512B, EGFL6, SLC34A2, ASS1, LAP3, DNAJA3, RASL12, CYP26B1, DEGS1, MMP2, TMEM45A, LIMA1, IDH3A, ADARB1, PDLIM7, FGFR1,
RXRA, CD36, PRDX2, IGF1, ADGRE5, LOXL2, CSF2RB, RSF1, NOTCH2, PVALB, GNA15, WFDC2, FBXO11, CASP3, FLNC, TRAPPC11, SELL, CASD1, NFATC3, INPP4B, STUB1, TGFB2, VNN1, RUSC1, SAMD4A,
IL32, YME1L1, SPRR1B, SERPINB9, KCNJ16, KRT5, NUP85, ZDHHC17, NHERF1, AOPEP, EIF1AY, COL9A3, TENT4A, THEMIS2, APLP2, CD93, HLA-DQA1, PPP2R1B, TTC39A, BCAM, PTP4A3, IL1RAP, SCN9A, MTCL1, TNFSF10,
AMOTL2, SOD2, SCAF4, DSG1, LAPTM4B, WASHC4, PDPK1, IARS2, SUCLA2, PRPF4, PXDN, HAL, PCGF3, CDKN2A, TUFT1, NBEA, PBX3, AKR7A2, MUC4, KIF20A, NVL, RBM26, MAP3K7CL, CYP1A1, CES2,
CTSB, WDR26, PHTF2, KCNK3, CRABP2, COL5A1, NXN, SIDT2, KANK2, SMARCD3, ESR1, EPHA2, RELB, MGP, NOTCH3, ACAD8, DSP, TIMP1, COL15A1, P2RY14, ACADVL, RAPGEF2, RUFY2, GTPBP8, TUBB6,
OPN3, EXT1, FBXO28, PI15, NR2F6, MBP, PRDX4, HOMER2, NAT1, GSTT1, MEIS1, FUT1, BCL3, AVIL, CD4, PLK2, BTBD3, PAFAH1B1, EXPH5, ESF1, LYN, CYTL1, AURKB, TYMP, RUNX3,
POSTN, TMEM106C, BRD4, NOTCH2NLA, CXCL13, P3H2, NBPF10, SERPINB3, KRT14, IMPA2, NOTCH1, TFRC, MPPED2, CLDN1, GBP1, ZFPM2, BAG3, HAUS3, FZD2, KRT17, RTN2, S100A2, IRF7, SIX1, BANK1,
SPARCL1, ORC1, ESYT1, TIGAR, DHRS2, PLAC8, FNBP1, TM7SF2, NEFH, PI3, RERE, RAB11FIP1, APOBEC3A, KRT16, FBXO2, COL5A2, NCAPD3, SLC39A6, FBN2, TCAF1, BST2, FRS2, FAM50A, PIEZO2, DLD,
HERC5, ANXA3, SLC24A3, PTGER3, LGALS3BP, TNFRSF10B, SLC6A14, TBK1, HSPB8, CUX1, CCN1, SFN, INAVA, SERPINB4, RRBP1, MAP9, COL16A1, EPHA3, ATP6V1D, COG2, ACSL1

Set: Golvatinib
